PLXNB1
Homo sapiens, Harmonizome dataset CM4AI KOLF21J CRISPRi Gene Perturbation Atlas

plexin B1.  (NCBI Entrez Gene Database, 5364)

Set type: gene perturbation
Association: gene-gene perturbation associations by differential expression of gene A following perturbation of gene B
Measurement: gene expression by RNA-seq

Increased expression (228):
LOX POM121L2 CHRDL2 PDE7B FOXO6 ADAM29 ZPLD1 NME5 WFDC1 PRRT4 CD8A VIL1 ITK NPIPB15 ZNF792 DLL4 CCDC178 LOC124902436 PLK5 SERTM1 XKRX CSDC2 CD19 TRIM15 WNT3A
HBZ MAP3K7CL WDR87 CARD16 LRRD1 SELPLG PRDM16 AGTR1 COL20A1 RNF17 CFHR1 PLVAP TBX22 TM4SF1 TRPV6 SFTPB RFPL3 SLC23A3 TNFRSF4 GPR20 GYPB SIGLEC1 SLC22A13 TNFRSF9 HBA1
PTGER1 SERPINA11 F2 SH2D6 HORMAD2 OR2AG1 GADL1 PRR20G ST6GALNAC1 SPRR2A SLC2A2 APOBEC3H SMPX IGSF23 BDKRB2 DOK7 EPCIP HAO2 ANGPTL8 CFAP157 EXOC1L REELD1 CIMAP1D LOC124903372 INSYN1
MUCL3 SEPTIN12 TEX13C FREY1 LY6H HTR3B SDR16C5 OR8D4 CATSPERT DSG1 IRF5 TUBA3D TMIE TFPI WDR38 DTHD1 ACTA1 MSX2 CACNA1S LTA LGSN GPR85 GPR83 SASH3 OR2L2
ZAN SLC45A2 TACSTD2 CPNE6 AIPL1 AQP3 PPP1R14C ANKRD33 PRRX1 EPX CYP26B1 GH1 P2RX2 P2RX3 RAB40AL CD80 RTN4RL1 USP17L2 SNTN KLK7 VWA3A ZMYND15 ZNF474 NANOGNB NOX1
CST7 LCNL1 MAP3K19 SOWAHA EREG TMEM132D FNDC1 ALDH3B2 DRD2 CPQ GOLGA6D SERPIND1 ZC3H12D POU4F2 GRM6 AREG TMEM52B TMEM132C SMIM22 HOXB2 NPY2R BTBD16 PCDHGA11 FGF8 SMPD1
SPAG8 GJC2 SLC22A7 PHACTR3 CCDC70 GGN ATP6V0D2 TGM6 GREM2 KRT36 MMP10 RP1 TNMD LAMB4 OR51I2 ASF1A DHRS2 MMS19 KLRD1 HCLS1 H2BC10 PTGES3 MMP2 RBM17 SRSF4
SYNE4 MPP7 PSTPIP1 F8 RNF122 MROH1 LTBP3 SLCO1C1 SGCB KIRREL1 GSTCD CC2D1A DLK2 JPH1 CDK1 ST6GALNAC6 ERO1B BICDL2 GNG3 KCNJ11 OPN1SW HMMR ABCG4 CCNA1 ACMSD
COPG1 PANK4 GLB1 MT1F TSPAN13 PRIMPOL SPPL2A UBE2L6 CREB3L2 TRAF6 CEP57 WDR90 ZNF18 PAK1 CDCA4 GSDMD MTIF3 CDC5L ACTN1 UQCRB NDUFS3 ZNF626 LTV1 TMEM45A TMCO1
DEPDC1 PDCD5 SNX9

Decreased expression (106):
BMI1, LEF1, GPRASP3, DLX4, SOWAHB, ABCA4, SNAI2, GRM2, LKAAEAR1, GPRC5A, MSANTD1, FRMPD1, PARP15, NDUFAF1, TRPM1, C19orf38, DPEP1, PHF24, RHCE, ACSL6, STARD3, ZFP3, HSP90AB1, SLC60A1, CISD2,
ZNF853, LURAP1L, DNAJC5G, SPAM1, CYP2J2, MYH7B, SEC14L6, KLHDC1, MEPE, ENTPD2, STAC2, ADAM11, NT5DC4, IL18, NDRG2, CHM, ZNF7, ZGPAT, RNASEH2A, DCDC2, DET1, BCO2, XPO5, CD38, NAT1,
RUNDC3A, EBPL, TSPO, ZNF671, KIRREL2, NR4A2, TMEM61, SMTNL2, SERPINF2, CORIN, TRDMT1, GRAMD2B, SLC12A1, PHLPP2, COL6A2, SNX11, KEL, TMEM51, PTTG1IP, COL9A3, TRIM22, PPARG, CCDC30, IMP3, SLC25A48,
PRELID3B, CDC42BPB, SSH2, WASHC2A, KLHL25, THOC5, PEBP4, RIN1, SMIM1, ATM, MMP24, ARHGAP22, WDR46, FBP2, STARD4, SLC15A2, MYL6B, NOP9, COLEC12, CADM2, PHGDH, SUB1, DDB2, FAM133A, MAP3K3,
DMAC2, CYP3A5, NOL10, ABHD11, PLA2G4A, RAB38
